Organism: Homo sapiens
Source: Enrichr library LINCS L1000 Chem Pert Consensus Sigs
Set type: genes differentially expressed after treatment with a drug or compound
Resource: https://maayanlab.cloud/sigcom-lincs/#/Download

Up-regulated or higher (246):
ABCA8, ABCG2, ABHD2, ACP6, ADD3, ADH1C, AGR2, AHCY, AK4, AKAP1, AKAP12, AKIRIN1, ALDH1A3, ALDOC, AMACR, ANG, ANXA1, ANXA6, APOA2, APOC2, AQP4, ARHGEF6, ARL6IP5, ASCL1, ATP10B,
ATP1A2, BAMBI, BBOX1, BBX, BMP2, BPHL, BZW2, CAMK2N1, CAST, CBFB, CBR3, CCND2, CCNE2, CD48, CD52, CD59, CDC20, CDC42, CDC42SE1, CDH19, CDH2, CEACAM1, CEACAM5, CEACAM6, CEACAM7,
CHP1, CLCA4, CLDN8, CLEC11A, CLU, COL1A2, CORO1A, CXADR, CYB5A, CYBA, CYP2J2, DACH1, DBI, DCAF16, DCUN1D4, DHRS9, DNTT, DUOX2, ECHDC2, EFHD1, EFHD2, EIF5A, ENO2, ENPP4, EPHA3,
EYA2, FABP1, FABP7, FAM162A, FAR2, FBXO11, FCGBP, FGF1, FMO2, FYB1, FYCO1, GABRP, GASK1B, GINS2, GLDC, GLUL, GMPS, GPM6A, GPR137B, GPRC5A, GRAMD1C, GTPBP8, HACD3, HAS2, HGF,
HILPDA, HMGCS1, HOPX, HPRT1, HS3ST1, HSPA2, HTRA1, ID2, ID4, IDH2, IDI1, IGFBP2, IGFBP6, IKZF1, IL33, IL6ST, ITIH2, ITM2C, JAM3, KCNJ16, KCNJ2, KLF9, KRT20, LAGE3, LAPTM4B,
LCP2, LEFTY1, LIG1, LRRC17, LTF, MAGEA12, MAGEA3, MAGEA6, MAN1C1, MAOB, MATN2, MBP, MDK, MEF2C, MGP, MGST3, MLF1, MPO, MSMO1, MXI1, MYH11, MYLIP, MYO5C, NAT1, NDN,
NDRG2, NEBL, NETO2, NMB, NR2F1, NRGN, NRIP3, NRN1, NUDT4, OLFM4, OSBPL1A, PADI2, PCCB, PCNA, PDCD4, PDE8B, PEX11A, PFKFB3, PGAM1, PIK3C2B, PIN4, PITX1, PLAAT3, PLEKHB1, PLIN3,
PLN, PLOD2, PLP1, PLS1, PLSCR4, PMP2, PPP1R3C, PRDX1, PRG2, PRKACB, PROM1, PTN, PUF60, RAI14, RARRES1, RASSF2, RBBP4, RBP4, RFC2, RNASE2, RNASET2, RNF128, RORA, S100B, SALL1,
SCGB2A2, SCPEP1, SERPINA3, SERPINB6, SKP1, SLC16A4, SLC1A1, SLC27A2, SLC2A3, SLC4A4, SLC5A6, SMAGP, SMARCE1, SNRPB, SORBS1, SORT1, SPARC, SRPX, STEAP1, STXBP2, SYNM, TAF10, TCIM, TCN1, TECR,
TF, TMC5, TMEM160, TMEM255A, TMEM47, TMEM50B, TNFAIP3, TOX3, TRAP1, TSPAN8, TSPO, TTC9, TUBB, TUBB4B, UBL5, UCHL1, UNG, UQCRH, VWA5A, WLS, WWTR1

Down-regulated or lower (245):
ACSL1, ADARB1, AHI1, AKR1C1, AKR1C3, AMOTL2, ANKRD10, ANXA3, ANXA4, AOX1, APLP2, APOLD1, ARG2, ARHGEF7, ARID1A, ARID4B, ARNT2, ASF1A, ASNS, ATXN7, BASP1, BAZ2B, BCAM, BGN, BICC1,
CA2, CAMSAP2, CBFA2T3, CCL2, CCL8, CCN3, CCNB2, CCP110, CD38, CD40, CD55, CDC42BPB, CDC42EP3, CDKN1A, CDKN2C, CDR2L, CFB, CHGB, CHN1, CHST15, CHST2, CIT, CLEC16A, CLGN, COL11A1,
COL15A1, COL16A1, COL18A1, COL4A2, COL5A1, COXFA4L2, CPB1, CPE, CREB1, CRISPLD2, CXCL9, DCLK1, DDX10, DIPK1A, DLC1, DLGAP4, DMBT1, DNAJA3, DOCK9, DRAM1, DSC3, DSG3, DST, DUSP7, EEF1A2,
EGFL6, EHD2, ELN, ETS1, EXT1, F13A1, FADS3, FBXO21, FOLR1, FRY, FUT1, G0S2, GADD45A, GATA2, GBP1, GCH1, GDF15, GJA1, GLS, GLYR1, GPR87, GRAMD2B, GRIA2, GSTT1, HLA-DOB,
HLA-DQA1, HSPA4L, IFI30, IL32, IL6, INHBB, IRF9, IRS1, IRS2, ITGAE, ITGB4, KAZN, KCNK3, KIF14, KRT14, KRT16, KRT17, KRT5, KRT6A, KRT6B, KRT7, KYNU, LAMB3, LAMC2, LIMA1,
LRP8, LRRC32, LYPD3, MAEA, MAMLD1, MAP4K3, MAP4K5, MED13, MEST, MGLL, MICALL1, MMP1, MSLN, MT1E, MT1M, MTCL1, MTMR2, MYO1D, NADK, NARS2, NDC80, NMU, NNMT, NOTCH1, NUSAP1,
NXN, OPN3, OS9, OSBPL10, OSBPL3, PCBP2, PDGFC, PERP, PHACTR2, PIGB, PKP1, PLXNA2, PLXNB2, PLXNC1, PPFIA1, PPL, PRKCI, PSG5, PTPRM, PXDN, RAB8A, RAP1GAP2, RELB, RETREG2, REV3L,
RGS16, RND3, RNH1, RNPS1, RTN2, RTN4, S100A2, S100A8, SEC14L1, SEC62, SEMA3C, SERPINA1, SERPINB5, SEZ6L2, SFN, SFTPA2, SFTPB, SHC1, SHMT2, SIK1, SLC2A1, SLC30A1, SLC38A1, SLC38A2, SLC3A2,
SLC7A1, SLC7A11, SLC7A5, SLC7A8, SLTM, SMARCC2, SNAI2, SNAPC1, SOCS1, SOCS3, SOD2, SPRED2, SPRR1A, SPRR1B, SPRR2B, SRRM2, STAM, SUCO, TACSTD2, TBC1D9, TENM3, TESK1, TFAP2A, TGFBI, TGM2,
TIMM9, TMEM131, TMEM176B, TNNI2, TNS3, TOGARAM1, TP63, TRH, TRIM29, TRIO, TSPAN7, TUBGCP3, UPF3A, UVRAG, VDR, WASF1, WBP2, ZDHHC17, ZHX2, ZNF804A

Gene list: KIN001-260
